Organism: Homo sapiens
Source: Enrichr library L1000 Kinase and GPCR Perturbations
Set type: genes differentially expressed after knockdown, knockout, mutation or overexpression of the named gene
Resource: https://clue.io/

Up-regulated or higher (300):
OPN1SW, LINS1, GUCA1A, HTR4, EML2, LGALS13, MAP2K5, PEX16, PRAMEF10, DNAH17, COQ8B, IKBKB, PCCB, ZNF335, LPAL2, HOXA2, HRH4, KLHL35, CLK3, NEUROD4, UNC93A, ZMYM6, RPL3, ENOX2, ZNF215,
LINC01565, ETAA1, PAK5, RPS14, CD4, CD209, RPUSD2, BBS10, ATR, CHAT, PLA2G10, PROP1, POM121L2, PSMD5, INSL6, DISC1, TTPAL, ARHGEF16, RPLP1, MAP1A, TNFSF18, PTPRB, TP53AIP1, TMEM123, RPS2,
FKRP, HTR1A, KCNA2, DLGAP2, TAT, TLL2, CUL2, MANEA, H2BC3, RPS28, MMP27, TMCO1, H2AJ, NPY2R, CTAGE11P, PCDHGA1, MR1, GNRHR, FNDC3B, CRKL, SIGLEC6, ST7L, MAP7D3, NOX3, KCNE1,
RBMXL2, LINC00588, VPS50, GOSR2, RBM19, UBE3A, REX1BD, RHBDL1, EPHB1, VWA8, CNPY2, GRIN2B, ADAM18, LGI2, TSR2, BAZ2B, PARP3, RIOK3, MC2R, SAFB, RPL7, TCF7L2, SPTBN5, SOX2, ZNF609,
TEX13A, CCDC30, NF2, CHRND, CASS4, COQ8A, S1PR5, ZNF384, LOC92249, PLPPR4, RPL12, SLC66A3, OR7A17, SLC4A5, CPVL, RBM8A, SLC67A1-AS, IL5RA, PHLDB1, RPL28, KCNJ14, SPIN2A, MOBP, HCN4, AVPR1A,
PIK3R4, NDUFA5, E2F2, DIAPH2-AS1, SLC1A4, TMEM74B, EEF1B2, SMAD5-AS1, ZNF154, PRDM10, ANXA2P1, GCGR, LCAT, EEF1A2, HCG4B, LOC100507009, ACKR5, ADORA1, MMP20, HS2ST1, NMT1, GPR6, RCVRN, APBA1, CCDC88C,
SLITRK2, SCAND2P, BNC1, FZD7, ZNF518A, TEX41, CHRNB4, TRHR, ZBTB40, SMIM2, SLC9A1, TBX10, SLC5A7, OPRM1, COPZ1, FOXN3-AS2, ABCD1, DOCK5, NEU2, ZNF814, KIAA1654, CTAGE1, PRPF6, ATP5MC2, ZNF668,
ULK4, KLHL25, IRGC, LINC02249, ATG13, GPR173, MZF1, PER2, MCTP2, DLK2, RFXAP, PLA2R1, PDE7B, COL19A1, OR5I1, GJB5, UMOD, ATP6V1D, ATXN8OS, WRNIP1, TACR2, ANGEL2, NUP88, ZFR2, VDR,
SLC35B1, RARS2, WAPL, UBOX5, ME3, KLHL4, SMAD2, HCG4, KIR3DL3, GHRHR, ZNF226, YWHAH-AS1, GJA9, MYCT1, GLRA3, PSME3IP1, KCNJ5, TNFRSF10D, ERP44, POLR2A, FOXE3, PLSCR2, AVPR1B, CYSLTR2, SLIT3,
ADRA1A, LINC01587, CBR4, ANGPT4, OMP, CFAP74, EDA, TECTA, DPM2, OXCT1, MOGAT2, RRN3P1, GEMIN7, PPP2R3A, OR7C1, AP4E1, LOC100130741, CACNA1F, ATF7, TSC22D3, PIK3C2G, AATF, CRB1, SLC2A9, ZNF175,
HR44, NCR1, GPR50, DRD2, SPAG6, SLCO2B1, ITGB1, KRT19P2, GJA4, HPSE2, CSF2, KCNA4, BTN2A3P, LOC80054, CCDC33, SEC14L3, PCDHB3, ODAD2, ATP12A, TRIM48, PLCH1, EIF3J, RAB40B, RPL13A, NPVF,
TUBG2, GABRB2, CAPN10, SAMD9, C5AR2, BZW2, YTHDF3, BRF2, OR7E19P, FCN2, OXSR1, VPS53, GFOD1, SIM1, NAPA, GJA5, EFCAB6, GCKR, NAG18, HSP90B1, PARVA, PAPPA2, APOL3, LATS1, CADM3

Down-regulated or lower (300):
ABCD2, ABO, ACAP1, ACD, ACTG1, ADGRD2, ADGRF1, ADH6, ADM2, ADRA1D, ADRB1, AFDN, AKAP4, ALDOAP2, ALKBH4, ALPG, ALX3, ANKRD34C, ANKRD53, APBB1, ART3, ASIC2, ASIC4, ASIP, ATG10,
ATG4B, ATP6V1C1, ATXN3, BOP1, BPY2, BTBD7, BUB1, C13ORF41, C2CD5, CACNG5, CADM4, CALR, CC2D1A, CCAR2, CCDC87, CCL24, CCZ1, CDADC1, CDC14B, CDC73, CDK3, CEBPE, CEP250, CEP43, CGGBP1,
CHRNE, CLCC1, CLDN14, CNGB1, CPLANE2, CPNE3, CRX, CRYBA4, CRYBB2P1, CYP20A1, CYP2U1, DAPK2, DENND6B, DHRS12, DKFZP434A062, DLEU1, DLX6, DMC1, EFCAB11, EIF5, ELOA2, ENOPH1, EPM2A, ETV2, EXTL1,
FAM13C, FANCA, FANCC, FGF23, FLJ21369, FOXD2, GABRQ, GAPDH, GCNT4, GGH, GIGYF2, GIPR, GLRA1, GOLGA2P5, GPR21, GPSM3, GRM1, GRM8, GSDMD, GUCA1B, HABP4, HAPLN2, HAUS5, HCFC1, HDAC4,
HGC6.3, HGH1, HLA-DOA, HLCS, HMGB1, HNF1A, HNF4G, HNRNPA2B1, HOXD9, HRH3, HS3ST3B1, IARS2, ICMT, IDI1, IGH, IGHG1, IGSF9B, ILK, INE1, INTS1, INVS, JMJD4, JRK, KANK3, KCNA10,
KIF1C, KIF24, KLHL22, KRT3, KRT33A, KRT33B, KRT35, KRTAP1-3, KRTAP9-9, KSR1, LARGE1, LDHC, LHCGR, LIMK1, LIMS2, LIPC, LMAN1L, LOC100130331, LOC100287483, LOC100288594, LOC100294145, LOC729164, LOC730227, LOC79999, LZTS1,
MALT1, MAP2K6, MAST2, MED16, MIR622, MKRN7P, MTERF3, MTHFR, MTNR1B, MTOR, MTRF1L, NACA2, NBR2, NCAPH2, NFKB2, NOVA2, NR6A1, NRAS, NRIP2, NSUN7, NUDT7, NUP54, OCM2, ODC1, OGG1,
OR2F1, OR3A2, OR7A10, OSBP2, OXT, P2RX3, P2RY10, PAOX, PARP1, PARP11, PBOV1, PCDHGB6, PDE12, PDE6A, PDE6B, PDHA2, PDIA2, PIK3CG, PKNOX1, PMCH, POLR2I, PPIA, PREX2, PRIM2, PRKACA,
PRLH, PROZ, PSPN, PTMA, PURG, PXMP2, PYGO1, RAB11FIP3, RAPGEF1, RAX, RBBP9, RBP3, RBPJL, RERE, RFC1, RGR, RGS6, RIF1, RMND5B, RPL35A, RPS3A, RPS4X, RPS6, RPS7, RRP7A,
RSU1, RTEL1, S100G, SAMHD1, SARDH, SCT, SH2D3C, SIPA1, SLC12A1, SLC13A1, SLC22A13, SLC22A6, SLC26A1, SLC2A4, SLC34A1, SLC35C1, SLC5A12, SLC9A5, SMARCC1, SMO, SMYD5, SNX29, SOX1, SOX14, SP3P,
SPDL1, STAMBP, STEAP4, STMN1, STUB1, STX7, SYDE1, TADA2A, TAF1B, TAF7L, TAS2R7, TBC1D29P, TBCE, TBL1Y, TBX6, TCOF1, TEDAR, TES, TEX13B, TFR2, TIMELESS, TIMM9, TMEM209, TRBV10-2, TRNAU1AP,
TRPA1, TRPC7, TRPM3, TRPV5, TTLL5, TTTY2, TUBB7P, TWF2, UBC, UBR4, UCP3, UTF1, VPS16, WNT8B, XIAP, XPA, ZIC4, ZKSCAN3, ZNF257, ZNF343, ZNF484, ZNF550, ZNF688, ZNRF4, ZXDB

Gene list: NR3C1 knockdown 96h MCF7
